Organism: Homo sapiens
Source: Harmonizome dataset LINCS L1000 CMAP Signatures of Differentially Expressed Genes for Small Molecules
Set type: small molecule perturbation
Association: gene-small molecule associations by differential expression of gene following small molecule perturbation
Measurement: gene expression by L1000 assay

Increased expression (41):
SCUBE2, CAV1, COL4A5, ARHGEF12, ABCG1, DDB2, MDM2, BAX, MAGEA3, H2BC12, CXCL13, CCNG1, SESN1, FBLN1, ATF3, SRPX, PTP4A1, RPS27L, APOD, FAS, MAGEA12, MVP, MCL1, MAGEA6, IGF1R,
YWHAE, CD24, SCG5, ZMAT3, TIGAR, SCNN1A, DUSP3, PTGS1, BASP1, TRIM22, PDLIM1, 1060P11.3, CDKN1A, H2AC6, GADD45A, TMT1A

Decreased expression (24):
A2M, ALDH1A1, CD74, CDC25A, CDCA4, CLPTM1, CXCL5, DEPP1, H1-0, HLA-DPA1, HLA-DRA, HLA-DRB1, HOXC6, MCM6, MGP, MYLK, NME4, OPN3, PCK1, POLE2, RFC2, RGS5, SLC5A6, SLC6A14

Gene set: BRD-K36740062_GSK-1070916_A375_24_h_0.12_um
